Furosemide-375 mg/kg in CMC-Rat-Kidney-1d
Rattus norvegicus, Enrichr library DrugMatrix

Set type: genes differentially expressed in rat or human cells and tissues after a compound
Resource: https://ntp.niehs.nih.gov/drugmatrix/

Up-regulated or higher (314):
Aadat, Abcb6, Abcc4, Acaa1b, Acaa2, Acadl, Acadvl, Adamts1, Adora3, Adsl, Adtrp, Akr1b15, Akr7a3, Ankrd13c, Anxa1, Arl6ip5, As3mt, Atf3, Atp5mc1, Atp5mc2, Atp5mf, Atp6v0b, B3galnt1, B3GNT1, Babam2,
Bnip3l, Brox, Btg2, Bud31, C18h18orf32, C1galt1c1, C5h1orf210, C7h8orf82, Calb1, Calml4, Cct2, Cebpd, Cfap20, Chordc1, Ciao2a, Cisd3, Cnih4, Commd8, Comtd1, Coprs, Coq3, Cotl1, Cox14, Cox19, Cox7b,
Cpt1a, Cstb, Ctsl, Cul3, Ddit4l, Decr1, Defb1, Depp1, Diaph1, Dis3l, Dlg1, Dnajc15, Dnpep, Dph3, Dusp11, Eef1b2, Egfl8, Eif2s1, Eif2s2, Eif3g, Eif3h, Eif4a1, Elovl1, Emc2, Emc3,
Ephx1, Ephx2, Erlin1, Esd, Etfb, Ezr, Fahd2a, Fbl, Fbxw5, Fcgrt, Fgf9, Fibp, Fos, G3bp2, G6pc1, Gadd45a, Gal, Gbe1, Gchfr, Gclc, Gdf15, Gdi2, Ggh, Glod5, Glrx3,
Glyatl2, Glycam1, Gnpnat1, Gpx2, Grpel1, Gsr, Gsta2, Gstm1, Gsta3, Gstp1, Gstt3, Haao, Habp4, Hadh, Hao2, Hccs, Hddc2, Hdip1, Hmga2, Hnrnpm, Hprt1, Hspa8, Hspe1, Ibsp, Ier2, Ifrd1,
Il33, Itpa, Itprid2, Jagn1, Jun, Kcna2, Kctd1, Kgd4, Khk, Klk1b3, Kmo, Lage3, Lamtor2, Lcn2, LOC685548, Lrpprc, Lrrc42, Lsm14a, Manf, Mcrip2, Mdh2, Memo1, Mgp, Mgst1, Mif,
Mrpl11, Mrpl15, Mrpl17, Mrpl18, Mrpl30, Mrpl32, Mrpl41, Mrpl45, Mrps11, Mrps14, Mrps23, Mrps30, Mrps33, Mrps35, Mrps5, Mrps7, Mtx2, Nap1l4, Nat8f3, Naxd, Ndufa10l1, Ndufa5, Ndufb7, Ndufb8, Ndufs2,
Nfe2l2, Nlgn2, Nme2, Nomo1, Nqo1, Nubp1, Ostf1, Palm2akap2, Park7, Pbld1, Pck1, Pdcd2, Per1, Pfdn1, Pgcka1, Phb2, Plac8, Plpp2, Pmpca, Pnpla2, Pop5, Popdc2, Ppa1, Ppcs, Ppfia4,
Prdx1, Prdx2, Prelid1, Prodh2, Prph, Psma2, Psma5, Psma6, Psmb3, Psmb4, Psmb7, Psmc2, Psmd4, Psme1, Ptcd3, Pts, Rab11a, Rab17, Ran, Rarres2, Rbbp7, Rbp1, Ren, RGD1563521, Rhoc,
Ripk4, Rnls, Rpl12, Rpl13a, Rpl23, Rpl32, Rpl35a, Rpp14, Rps10, Rps11, Rps17, Rps20, Rps3a, Rps6, Rps8, Rrp7a, Rsl1d1, S100a16, Sar1b, Sars1, Scoc, Sdhb, Selenof, Selenoh, Sertad1,
Shmt2, Slc22a1, Slc22a12, Slc22a18, Slc25a25, Slc25a45, Slc34a2, Smad5, Smagp, Smim7, Snrnp27, Sod2, Son, Spp1, Srxn1, Ssr2, St3gal6, Stard10, Sulf2, Tacr1, Tagln2, Tarbp2, Tbca, Tfam, Tgoln2,
Timm10, Timm23, Timm8a1, Tmed7, Tmem126a, Tmem147, Tmem150a, Tmem205, Tmem208, Tmem223, Tmem252, Tnfrsf12a, Trappc1, Trappc2, Trappc2l, Tsku, Tubb4b, Txn1, Txnip, Ube2g2, Ube2z, Ubl3, Ugdh, Ugp2, UGT1A6,
Ugt2b7, Umod, Uqcc2, Uqcrh, Urod, Use1, Vmp1, Washc3, Wdr11, Wfdc2, Xpo1, Zfand6, Zfp36

Down-regulated or lower (286):
Abca2, Abhd14b, Abhd17c, Acadm, Acsl3, Acsm2, Acss2, Acy1, Adi1, Agxt2, Ahcy, Aifm1, Ak3, Akr1b1, Aldh6a1, Anp32e, Anpep, Anxa5, Apcs, Apoe, Apoo, Arf4, Arid2, Atp1b3, Atp5f1a,
Atp5f1d, Atp5mc3, Atp5po, Atp6ap2, Atp6v1a, Atrnl1, Bckdhb, Bckdk, Bkgd, Bri3, Bsg, C13h1orf116, Ca2, Calm3, Canx, Cbs, Ccdc47, Ccni, Cd63, Cd74, Cdkn1c, Cdo1, Cfl1, Cisd1, Clcnka,
Cltrn, Clybl, Cnpy3, Coa5, Col4a1, Copb2, Cops4, Copz1, Cox5a, Cp, Cpq, Crtap, Crym, Csrp1, Ctbp1, Cth, Ctnnal1, Ctsh, Cxcl12, Cxxc5, Cyb5a, Cycs, Cyp51, Dcxr, Ddc,
Degs1, Dek, Derl1, Dgkg, Dhtkd1, Dio1, Dmgdh, Dpp4, Dpys, Dstn, Dusp7, Echs1, Eef2, Egf, Eif4g2, Epcam, Ethe1, Fads1, Fahd1, Fbln5, Fbp1, Fbxw11, Fhl1, Fhl2, Fmo3,
Fth1, Furin, Fxyd2, G0s2, Galnt11, Gamt, Gatm, Gc, Glb1, Glul, Gnb1, Golga7, Gpx3, Guk1, H1f0, Hbs1l, Hexa, Hibadh, Hipk1, Hk1, Hnmt, Hnrnpf, Hoga1, Hp1bp3, Hpn,
Hsd11b2, Idh3g, Igfbp3, Igfbp5, Immt, Inmt, Ip6k1, Irf7, Isoc2b, Isyna1, Kdelr1, Kiaa1191, Pnp, Kmt2b, Krt7, Lad1, Lamp1, Lamp2, Ldhb, LOC100910973, LOC103690178, LOC690109, Lrp2, Lrpap1, Ltap1,
Luc7l2, Lyz2, Macrod1, Maf, Manba, Map4k3, Marchf6, Mat2b, Mgat4b, Micos10, Mpc1, Mpnd, Mpst, Mrfap1, Msrb1, Mtarc2, Myh9, Ndrg1, Ndufb10, Ndufs7, Ndufv2, Nid2, Nipsnap1, Nit1, Nme1,
Nnt, Nop53, Npm1, Nrep, Nudt4, Nupr1, Osgin1, Oxa1l, P4hb, Pah, Pcbp1, Pccb, Pcolce, Pdgfa, Pgk1, Pgrmc1, Plekhb2, Pnrc2, Ppfibp1, Ppp1cc, Ppp1r1b, Ppp2ca, Ppp2r1b, Prkar2a, Psat1,
Psma1, Psph, PTHR1, Pttg1ip, Pyroxd2, Rab11b, Rab29, Rack1, Rap1gap, RGD1565889, Rida, Rmnd5a, Rnf5, Rpl10, Rpl39, Rpl6, Rpsa, RT1-Da, S100a4, Samm50, Sat2, Scnm1, Sdcbp, Selenop, Sephs1,
Septin4, Serp1, Slc19a1, Slc22a2, Slc25a3, Slc25a30, Slc27a2, Slc37a4, Slc38a2, Slc3a1, Slc4a4, Slc6a8, Slc7a12, Slc7a7, Slco1a1, Smpd1, Snn, Snrpel1, Snw1, Snx3, Snx6, Sostdc1, Sparc, Sparcl1, Spon1,
Spp2, Srsf11, Srsf5, Stmn1, Suclg1, Sult1c2a, Sumo3, Sypl1, Tagln, Tceal9, Tff3, Tgm2, Thnsl2, Tln1, Tmbim6, Tmlhe, Tnc, Tns1, Tpm4, Tprg1l, Tram1, Trim28, Tspan3, Tubb5, Upb1,
Uqcrc2, Vdac2, Vkorc1, Wbp2, Wdr13, Wsb2, Xylb, Ybx1, Ywhah, Zfp36l1, Zfx
